Organism: Mus musculus
Source: Enrichr library Drug Perturbations from GEO 2014 (part 2 of 2)
Set type: genes differentially expressed after treatment with a drug or compound
Resource: http://www.ncbi.nlm.nih.gov/geo/

Up-regulated or higher, continued:
Mnat1, Mob1a, Mob4, Mocs2, Mgat2, Mogs, Mok, Mon1a, Morc2a, Mov10, Mpc1, Mpdu1, Mphosph10, Mphosph6, Mphosph8, Mphosph9, Mpi, Mpp2, Mprip, Mpv17l2, Mras, Mrc2, Mre11a, Mrgprf, Mrm1,
Mrm2, Mrm3, Mrpl1, Mrpl10, Mrpl12, Mrpl13, Mrpl14, Mrpl15, Mrpl16, Mrpl17, Mrpl18, Mrpl19, Mrpl2, Mrpl20, Mrpl21, Mrpl22, Mrpl27, Mrpl28, Mrpl3, Mrpl30, Mrpl32, Mrpl34, Mrpl35, Mrpl37, Mrpl38,
Mrpl39, Mrpl4, Mrpl40, Mrpl42, Mrpl43, Mrpl44, Mrpl45, Mrpl46, Mrpl47, Mrpl48, Mrpl49, Mrpl50, Mrpl51, Mrpl53, Mrpl54, Mrpl57, Mrpl58, Mrpl9, Mrps10, Mrps11, Mrps12, Mrps14, Mrps15, Mrps16, Mrps17,
Mrps18a, Mrps18b, Mrps18c, Mrps2, Mrps22, Mrps23, Mrps24, Mrps25, Mrps26, Mrps27, Mrps30, Mrps31, Mrps34, Mrps28, Mrps35, Mrps5, Mrps6, Mrps7, Mrps9, Mrrf, Mrs2, Mrto4, Msantd3, Msh3, Msh6, Msl1,
Msl3, Msl3l2, Msra, Msrb2, Msto1, Mta2, Mtap, Mtbp, Mtch2, Mtdh, Mterf3, Mtf1, Mtf2, Mtfp1, Mtfr1, Mtfr2, Mthfd1, Mthfd1l, Mthfd2, Mthfd2l, Mtln, Mtm1, Mtmr2, Mtmr4, Mto1,
Mtor, Mtpap, Mtres1, Mtrex, Mtrr, Mtx1, Mtx2, Mxd3, Mxi1, Mybbp1a, Mybl2, Mycbp, Mycn, Myd88, Mydgf, Myef2, Myg1, Myl3, Myo19, Myo1d, Myo5a, Myo9b, Mypop, Mzt1, N4bp1,
N4bp3, Naa10, Naa15, Naa16, Naa20, Naa25, Naa35, Naa38, Naa40, Naa50, Nab1, Nacc1, Nadk, Nadk2, Naf1, Nagpa, Nampt, Nanp, Nans, Nap1l1, Nap1l4, Napepld, Nars1, Nars2, Nasp,
Nat10, Nat8l, Nav1, Nbas, Nbn, Ncald, Ncapd2, Ncapd3, Ncapg, Ncapg2, Ncaph, Ncaph2, Ncbp1, Ncbp2as2, Ncdn, Nceh1, Nckap1, Ncln, Ncoa1, Ncoa4, Ncor1, Ncs1, Ndc1, Ndc80, Nde1,
Ndel1, Drg1, Ndrg2, Ndrg3, Ndufa10, Ndufa12, Ndufa5, Ndufa8, Ndufa9, Ndufab1, Ndufaf2, Ndufaf5, Ndufaf6, Ndufb1, Ndufb10, Ndufb4c, Ndufb6, Ndufb8, Ndufb9, Ndufs3, Ndufs7, Ndufs8, Ndufv1, Ndufv2, Ndufv3,
Necab2, Necap1, Necap2, Nectin2, Nectin3, Nedd1, Nedd8, Nek2, Nek4, Nek7, Nelfa, Nelfcd, Nelfe, Nemp1, Nes, Neto2, Neu1, Neurod2, Nf2, Nfatc3, Nrf1, Nfe2l1, Nfe2l2, Nfia, Nfic, Nfil3,
Nfkb2, Nfkbib, Nfu1, Nfx1, Nfya, Nfyc, Ngdn, Nherf2, Nhp2, Nhsl1, Niban1, Nicn1, Nif3l1, Nifk, Ninj1, Nip7, Nipa2, Nipal2, Nipsnap3b, Nit2, Nkrf, Nkx2-4, Nkx2-5, Nle1, Nln,
Nmd3, Nme1, Nme2, Nme6, Nmral1, Nmt1, Nmt2, Nnmt, Noa1, Nob1, Noc2l, Noc3l, Noc4l, Noct, Nol11, Nol12, Nol7, Nol9, Nolc1, Nomo1, Nono, Nop10, Nop14, Nop16, Nop2,
Nop56, Nop58, Nop9, Nopchap1, Nos1, Nos2, Nosip, Npepps, Npm1, Npm3-ps1, Nptx1, Nqo2, Nr2c2ap, Nr2f1, Nr3c1, Sf1, Nrbf2, Nrip2, Nrk, Nrm, Nrn1, Nrp2, Nrxn1, Nsa2, Nsd2,
Nsd3, Nsdhl, Nsf, Nsl1, Nsmce1, Nsmce2, Nsmce4a, Nsun2, Nsun4, Nsun5, Nt5c3, Nt5c3b, Nt5dc1, Nt5dc2, Nt5dc3, Nt5m, Ntaq1, Ntmt1, Ntpcr, Nubp1, Nubp2, Nucb2, Nucks1, Nucleolin, Nudc,
Nudcd1, Nudt16l1, Nudt19, Nudt21, Nudt22, Nudt4, Nudt5, Nuf2, Nufip1, Nufip2, Nup107, Nup133, Nup153, Nup155, Nup160, Nup188, Nup205, Nup214, Nup35, Nup37, Nup43, Nup50, Nup54, Nup58, Nup62,
Nup85, Nup88, Nup93, Nup98, Nupr1, Nus1, Lnpk, Nutf2-ps1, Nxf1, Nxn, Nxph4, Nxt1, Oaf, Oas2, Oaz1, Oaz1-ps, Obi1, Odad1, Odc1, Odf2, Ogdh, Ogfod1, Ogfod3, Ogg1, Ogn,
Oip5, Ola1, Olfml2b, Ooep, Opa1, Opa3, Or4c3d, Orc1, Orc2, Orc4, Orc6, ORF61, Ormdl1, Ormdl2, Osbpl1a, Osbpl3, Osgepl1, Osgin2, Ostc, Ostf1, Ostm1, Otub1, Otud3, Otud4, Otud6b,
Otud7b, Otulin, Oxa1l, Oxct1, Oxnad1, P4ha1, P4ha2, Pa2g4, Pabir2, Pabpc4, Pabpn1, Pacrgl, Pacsin2, Pafah1b1, Pafah1b2, Pagr1a, Paip2b, Pak1ip1, Pak2, Pak4, Palb2, Palld, Palm, Pals2, Pank4,
Papola, Papss1, Pard6g, Parl, Parp1, Parp2, Parpbp, Pars2, Parvb, Patl1, Patz1, Paxip1, Pbdc1, Pbk, Pbx1, Pbx3, Pcbp1, Pcbp4, Pcca, Pcdh19, Pcgf5, Pcgf6, Pcid2, Pck2, Pclaf,
Pcmt1, Pcmtd2, Pcna, Pcnp, Pcnt, Pcnx4, Pcolce, Pcolce2, Pcx, Pcyt1a, Pcyt2, Pdap1, Pdcd11, Pdcd2, Pdcd2l, Pdcd5, Pdcd6, Pdcd6ip, Pde3b, Pde4b, Pde7a, Pde8a, Pdhx, Pdik1l, Pdk1,
Pdk3, Pdp2, Pds5a, Pds5b, Pdss1, Pdss2, Pdxk, Pdxp, Pdzd11, Pdzd8, Pebp1, Peds1, Pelo, Pelp1, Pepd, Per1, Pes1, Pex14, Pex16, Pfas, Pfdn4, Pfdn6, Pfkfb3, Pfkl, Pfkp,
Pfn1, Pgam1, Pgam5, Pgap2, Pgd, Pigf, Pgk1, Pgls, Pgm1, Pgm2, Pgp, Pgrmc2, Pgs1, Phactr4, Phb1, Phb2, Phc2, Phf10, Phf20, Phf23, Phf3, Phf5a, Phf6, Phgdh, Phlda1,
Phlda3, Phlpp1, Phospho2, Pi4ka, Pi4kb, Pias2, Pias4, Pif1, Piga, Pigm, Pigo, Pigt, Pigu, Pigyl, Pih1d1, Pik3r3, Pimreg, Pin1, Pin4, Pinx1, Pip4k2a, Pip4k2b, Pip4p2, Pip5k1a, Pip5k1c,
Pisd, Pisd-ps1, Pisd-ps3, Pithd1, Pitpna, Pitpnb, Pitrm1, Pitx2, Pkdcc, Pkia, Pkig, Pkm, Pkmyt1, Pak1, Pkn2, Pknox2, Pkp4, Pla2g12a, Pla2g15, Plaa, Plac1, Plat, Plaur, Plbd2, Plcb1,
Plekha2, Plekha3, Plekhb2, Plekhf2, Plekhh3, Plk1, Plk4, Plod2, Plod3, Plp2, Plpbp, Plpp2, Plrg1, Plxna2, Plxna3, Plxnd1, Pmf1, Pmm1, Pmm2, Pmpca, Pmpcb, Pms1, Pms2, Pnkd, Pnkp,
Pnn, Pno1, Pnp, Pnp2, Pnpo, Pnpt1, Pnrc2, Poc1a, Poc5, Podxl, Pola1, Pola2, Polb, Pold1, Pold2, Pold3, Poldip2, Poldip3, Pole, Pole2, Pole3, Pole4, Polg, Polg2, Polh,
Polr1a, Polr1b, Rpa2, Polr1d, Polr1e, Polr1f, Polr1g, Polr1h, Polr2a, Polr2b, Polr2c, Rbp4, Polr2d, Polr2e, Polr2f, Polr2g, Polr2h, Polr2i, Polr2j, Polr2m, Polr3a, Polr3c, Polr3d, Polr3f, Polr3g, Polr3h, Polr3k,
Polrmt, Pom121, Pop1, Pop4, Pop5, Pop7, Pou3f2, Ppa1, Ppan, Ppard, Ppargc1b, Ppat, Ppfia1, Ppfibp1, Pphln1, Ppia, Ppid, Ppif, Ppig, Ppih, Ppil1, Ppil3, Ppil4, Ppm1b, Ppm1d,
Ppm1f, Ppm1g, Ppm1l, Ppme1, Ppp1ca, Ppp1cc, Ppp1r10, Ppp1r11, Ppp1r13b, Ppp1r13l, Ppp1r14b, Ppp1r14c, Ppp1r15a, Ppp1r15b, Ppp1r2, Ppp1r3b, Ppp1r7, Ppp1r8, Ppp2ca, Ppp2cb, Ppp2r1a, Ppp2r1b, Ppp2r2a, Ppp2r2d, Ppp2r3c,
Ppp2r5a, Ppp2r5b, Ppp2r5c, Ppp2r5d, Ppp3ca, Ppp3cb, Ppp3r1, Ppp4c, Ppp4r1, Ppp4r2, Ppp4r3a, Ppp4r3b, Ppp5c, Ppp6c, Ppp6r1, Ppp6r3, Pprc1, Ppt2, Pqbp1, Pradc1, Prc1, Prdm4, Prdx1, Prdx3, Preb,
Prelid1, Prelid2, Prelid3b, Prep, Prickle4, Prim1, Prim2, Prkab1, Prkaca, Prkag1, Prkar2a, Prkar2b, Prkca, Prkcsh, Prkrip1, Prl2c2, Prmt1, Prmt2ip, Prmt3, Prmt5, Prmt7, Procr, Prokr1, Proser1, Prpf19,
Prpf3, Prpf31, Prpf38a, Prpf38b, Prpf4, Prpf40a, Prpf4b, Prpf8, Prps1, Prps2, Prpsap1, Prr11, Prr14, Prr14l, Prr3, Prrc2a, Prrc2b, Prrt1, Prx, Psat1, Psd3, Psip1, Psma1, Psma2, Psma3,
Psma4, Psma5, Psma6, Psmb10, Psmb2, Psmb3, Psmb5, Psmb6, Psmb7, Psmc1, Psmc2, Psmc3, Psmc3ip, Psmc4, Psmc5, Psmd1, Psmd11, Psmd12, Psmd13, Psmd14, Psmd2, Psmd3, Psmd5, Psmd6, Psmd7,
Psmd9, Psme3, Psme4, Psmf1, Psmg1, Psmg2, Psmg3, Psmg4, Pspc1, Psph, Psrc1, Pstk, Ptbp1, Ptbp3, Ptcd2, Ptcd3, Ptch2, Ptdss1, Ptdss2, Pten, Ptges2, Ptges3, Ptgfrn, Ptgis, Ptgs1,
Ptma, Ptn, Ptov1, Ptp4a1, Ptp4a2, Ptpa, Ptpmt1, Ptpn1, Ptpn11, Ptpn2, Ptpn21, Ptpn23, Lars1, Ptprf, Ptprg, Ptprm, Ptrh1, Ptrh2, Ptrhd1, Puf60, Pum2, Pum3, Pura, Purb, Pus1, Pus10,
Pus7, Pus7l, Pvr, Pwp1, Pwp2, Pwwp3a, Pwwp3b, Pxk, Pxylp1, Pycr2, Pycr3, Pygo2, Pym1, Pyroxd2, Qdpr, Qng1, Qrsl1, Qtrt1, Qtrt2, R3hdm1, Rab10, Rab14, Rab1b, Rab21, Rab22a,
Rab23, Rab32, Rab34, Rab35, Rab38, Rab3a, Rab3il1, Rab3ip, Rab40c, Rab5c, Rab5if, Rab6a, Rab7, Rabep1, Rabep2, Rabepk, Rabggta, Rabggtb, Rabif, Rabl2, Rabl6, Racgap1, Rack1, Rad1, Rad17,
Rad18, Rad21, Rad23a, Rad23b, Rad51ap1, Rad51c, Rad9a, Rae1, Raet1e, Raf1, Ralbp1, Ralgapa2, Ralgps2, Ran, Ranbp1, Ranbp10, Ranbp3, Ranbp9, Rangap1, Rangrf, Rap1a, Rap1b, Rap1gds1, Rapgef1, Rapgef6,
Rarb, Rars1, Rars2, Rasd2, Rasl11a, Rassf1, Rassf3, Raver1, Rbbp4, Rbbp5, Rbbp7, Rbbp8, Rbck1, Rbfa, Rbl1, Rbm10, Rbm14, Rbm15, Rbm17, Rbm18, Rbm19, Rbm22, Rbm25, Rbm27, Rbm28,
Rbm33, Rbm34, Rbm38, Rbm39, Rbm4, Rbm42, Rbm7, Rbm8a, Rbms2, Rbmx, Rbmx2, Rbpjl, Rbpms, Rbsn, Rbx1, Rcan1, Rcc1, Rcc1l, Rcc2, Rce1, Rchy1, Rcor1, Rcor2, Rcor3, Rcsd1,
Rdh13, Rdx, Recql4, Reep1, Reep3, Reep4, Reep5, Reep6, Rela, Rell1, Relt, Reno1, Reps1, Rer1, Rev1, Rev3l, Rex1bd, Rexo1, Rexo2, Rexo4, Rfc2, Rfc3, Rfc4, Rfc5, Rfk,
Rfng, Rfwd3, Rfx1, Rfxap, Rgcc, Rgl1, Rgl2, Rgs10, Rgs2, Rhbdd1, Rhbdd3, Rhob, Rhod, Rhog, Rhot1, Rhot2, Rhou, Rhpn2, Ric8b, Rilpl2, Rimklb, Riok1, Riok2, Riok3, Riox1,
Riox2, Ripk1, Ripk3, Ripor2, Rita1, Rlim, Rmc1, Rmdn3, Rmnd5b, Rmp24, Rnaseh2a, Rnaseh2b, Rnf115, Rnf121, Rnf126, Rnf128, Rnf139, Rnf14, Rnf141, Rnf168, Rnf181, Rnf185, Rnf187, Rnf20, Rnf217,
Rnf26, Rnf4, Snurf, Rnf41, Rnf6, Rnf7, Rngtt, Rnh1, Rnps1, Ro60, Rock1, Rogdi, Rp9, Rpa1, Rpa3, Rpain, Rpap3, Rpe, Rpf1, Rpf2, Rpgrip1, Rpia, Rpl13, Rpl13a, Rpl14, Rpl18,
Rpl19, Rpl22, Rpl23a, Rpl27, Rpl3, Rpl35, Rpl36al, Rpl37, Rpl41, Rpl5, Rpl6, Rpl7-ps8, Rpl7a, Rpl7l1, Rpl8, Rpn1, Rpn2, Rpp21, Rpp25, Rpp25l, Rpp30, Rpp40, Rprd1b, Rps10, Rps13,
Rps19bp1, Rps2, Rps27l, Rps3, Rps6-ps4, Rps6ka1, Rps6ka2, Rps6ka3, Rps6ka4, Rps6ka6, Rps6kb1, Rps6kl1, Rps8, Rptor, Rpusd4, Rragc, Rras2, Rrbp1, Rrm1, Rrm2, Rrn3, Rrp1, Rrp12, Rrp15, Rrp1b,
Rrp36, Rrp7a, Rrp8, Rrp9, Rrs1, Rsl1d1, Rsl24d1, Rspo3, Rtbdn, Rtca, Rtcb, Rtel1, Rtn3, Rttn, Rufy1, Ruvbl1, Ruvbl2, Rwdd1, Rwdd2b, Rwdd4a, Rxylt1, Ryk, Saal1, Sac3d1, Sack1d,
Sae1, Samd1, Samd4b, Samhd1, Samm50, Samtor, Sap18, Sap30, Sap30bp, Sar1a, Sar1b, Sarnp, Sars1, Sart3, Sat1, Sav1, Sbf1, Sbno1, Sbsn, Sc5d, Scaf11, Scamp2, Scamp3, Scamp4, Scarb1,
Scarb2, Scd1, Scd2, Scn1b, Scpep1, Scrib, Sdad1, Sdc1, Sde2, Sdf2l1, Sdhaf1, Sdhb, Sdhd, Sec11c, Sec13, Sec14l1, Sec23b, Sec61a1, Sec61a2, Sec63, Seh1l, Selenbp1, Selenoh, Selenoi, Selenon,
Selenos, Selenot, Sema3a, Sema4b, Sema6c, Sema6d, Senp1, Senp2, Senp3, Sephs1, Sephs2, Septin11, Septin7, Septin8, Septin9, Serbp1, Sergef, Serp1, Serpinh1, Sertad2, Sertad3, Sesn1, Sesn2, Sesn3, Set,
Setd1a, Setd6, Setdb2, Wbp4, Sf3a1, Sf3a2, Sf3a3, Sf3b1, Sf3b2, Sf3b3, Sap130, Sf3b4, Sfmbt1, Sfpq, Sfrp2, Sfrp4, Sfrp5, Sfswap, Sft2d1, Sftpb, Sfxn1, Sfxn2, Sfxn5, Sgf29, Sgo1, Sgo2a,
Sgpp1, Sgsm2, Sgta, Sgtb, Sh2d2a, Sh3bp1, Sh3gl1, Shb, Shcbp1, Shh, Shkbp1, Shmt1, Shmt2, Shoc2, Shq1, Siah2, Sigmar1, Sik3, Sin3a, SIP1, Sipa1, Sirt7, Siva1, Ska1, Ska2,
Ska3, Skic3, Skp2, Slain2, Slbp, Slc12a9, Slc15a4, Slc16a3, Rfc1, Slc19a1, Dda1, Slc19a2, Slc1a4, Slc1a5, Slc20a1, Slc22a7, Slc24a3, Slc25a10, Slc25a11, Slc25a12, Slc25a13, Slc25a15, Slc25a22, Slc25a25, Slc25a28, Slc25a29, Slc25a3,
Slc25a30, Slc25a32, Slc25a33, Slc25a38, Slc25a39, Slc25a4, Slc25a40, Slc25a44, Slc25a45, Slc25a5, Slc25a51, Slc27a4, Slc29a1, Slc29a4, Slc2a1, Slc2a4, Slc30a1, Slc30a4, Slc30a5, Slc30a6, Slc31a1, Slc35a3, Slc35a4, Slc35b1, Slc35b2,
Slc35b3, Slc35b4, Slc35e1, Slc35f6, Slc35g1, Slc37a4, Slc38a1, Slc38a4, Slc39a10, Slc39a11, Slc39a14, Slc39a6, Slc39a7, Slc3a2, Slc43a3, Slc45a3, Slc45a4, Slc4a4, Slc4a7, Slc5a3, Slc5a6, Slc61a1, Slc6a6, Slc6a8, Slc72a1,
Slc75a1, Slc7a1, Slc7a3, Slc7a5, Slc9a1, Slco2a1, Slco2b1, Slco3a1, Slf1, Slirp, Sltm, Slx9, Smad2, Smap2, Smarca4, Smarca5, Smarcb1, Smarcc1, Smarcd2, Smc1a, Smc2, Smc3, Smc4, Smc6, Smchd1, Smcr8,
Smg5, Smim1, Smim26, Smim3, Smim7, Smn1, Smndc1, Smpd3, Smpd4, Smpdl3b, Sms, Smtn, Smtnl2, Smu1, Smyd1, Smyd2, Smyd5, Snapc2, Snapc3, Snapc4, Snf8, Snhg1, Snhg16, Snhg17, Snhg26,
Snhg3, Snhg4, Snhg5, Snip1, Snord22, Snrnp200, Snrnp27, Snrnp40, Snrpa, Snrpa1, Snrpb, Snrpc, Snrpd1, Snrpd2, Snrpd3, Snrpe, Snrpf, Snrpn, Snta1, Sntb2, Snu13, Snupn, Snw1, Snx10, Snx12,
Snx17, Snx24, Snx25, Snx27, Snx3, Snx4, Snx5, Snx7, Snx8, Socs4, Socs5, Socs6, Sord, Sort1, Sos1, Sox11, Sox14, Spaca3, Spag5, Spast, Spata2, Spats2, Spc24, Spc25, Spcs2,
Spcs3, Spdl1, Spire1, Spns1, Spon2, Spout1, Spring1, Sprr2a1, Sprtn, Spry3, Spryd4, Spryd7, Sqle, Srbd1, Srd5a1, Srebf1, Srf, Srfbp1, Srgap1, Srgap2, Srm, Srp14, Srp68, Srp72, Srp9,
Srpk1, Srprb, Srrd, Srrt, Srsf1, Srsf10, Srsf2, Srsf3, Srsf4, Srsf6, Srsf7, Srsf9, Srxn1, Ss18, Ss18l2, Ssb, Ssbp2, Ssh2, Ssna1, Ssr1, Ssr2, Ssr3, Ssrp1, Ssty2, Ssx2ip,
St3gal5, St3gal6, St6galnac4, St7, St8sia3, Stac2, Stag1, Stam, Stam2, Stambpl1, Stard4, Stard5, Stard7, Stat1, Stc1, Stc2, Steap1, Stil, Stip1, Stk11, Stk16, Stk17b, Stk24, Stk38l, Stk39,
Stk4, Stoml2, STRA13, Strap, Strbp, Strip1, Strn, Stt3b, Stub1, Stx3, Stx4a, Stx8, Stxbp4, Stxbp5, Sucla2, Suclg1, Suclg2, Suds3, Sugt1, Sulf2, Sumf2, Sumo2, Sumo3, Supt16, Supt20,
Supt5, Supt6, Supv3l1, Surf1, Surf2, Surf6, Suv39h1, Suv39h2, Suz12, Swt1, Syce2, Syde1, Syncrip, Syndig1, Syngr2, Syp, Sypl1, Sys1, Syt11, Sytl1, Syvn1, Szrd1, Tacc3, Tada2b, Taf10,
Taf12, Taf1c, Taf1d, Taf2, Taf5, Taf5l, Taf9, Taf9-ps, Tagap1, Tagln2, Taldo1, Tamalin, Tamm41, Tanc2, Tango6, Tarbp2, Tardbp, Tars1, Tars2, Tas2r108, Tatdn1, Tatdn2, Tbc1d1, Tbc1d31, Tbc1d4,
Tbc1d7, Tbc1d8b, Tbcb, Tbl1x, Tbl1xr1, Tbl2, Tbl3, Tbpl1, Tbrg4, Tcea1, Tcerg1, Me1, Tcf19, Tcf3, Tcf4, Tcf7, Tcof1, Tcp1, Tdg, Tdp1, Tdp2, Tedc1, Tef, Tefm, Telo2,
Tent2, Tent4a, Tent4b, Terf1, Tes, Tesc, Tex10, Tex2, Tex261, Tex30, Tfam, Tfdp1, Tfe3, Tfeb, Tfg, Tfpi, Tfpt, Tfrc, Tgm2, Tgoln2, Thap1, Thap11, Thap12, Thap7, Thbs3,
Thoc1, Thoc3, Thoc5, Thoc6, Thoc7, Thop1, Thra, Thumpd1, Thy1, Thyn1, Tial1, Ticam1, Ticrr, Tigar, Tigd2, Timcc, Timeless, Timm10, Timm10b, Timm13, Timm17a, Timm22, Timm23, Timm29, Timm44,
Timm50, Timm8a1, Timm8b, Timm9, Timmdc1, Timp1, Tinf2, Tiparp, Tipin, Tiprl, Tirap, Tjp2, Tk1, Tkt, Tlcd1, Tlcd3a, Tle1, Tle3, Tle4, Tlk2, Tlx2, Tm4sf1, Tma16, Tmbim4, Tmc8,
Tmcc2, Tmco1, Tmed1, Tmed10, Tmed2, Tmed5, Tmed7, Tmed9, Tmem107, Tmem109, Tmem11, Tmem115, Tmem116, Tmem126a, Tmem129, Tmem131, Tmem132a, Tmem135, Tmem138, Tmem144, Tmem147, Tmem14c, Tmem158, Tmem161a, Tmem167,
Tmem178, Tmem18, Tmem183a, Tmem184c, Tmem201, Tmem208, Tmem209, Tmem215, Tmem216, Tmem234, Tmem248, Tmem33, Tmem37, Tmem38a, Tmem39a, Tmem39b, Tmem41a, Tmem41b, Tmem43, Tmem45a, Tmem50b, Tmem51, Tmem60, Tmem62, Tmem63b,
Tmem65, Tmem69, Tmem70, Tmem87a, Tmem97, Tmem9b, Tmod3, Tmpo, Tmtc3, Tmx1, Tmx2, Tnfaip1, Tnfaip8l1, Tnfrsf12a, Tnfrsf1a, Tnfsf9, Tnks2, Tnpo1, Tnpo3, Tnrc6a, Tob1, Tob2, Toe1, Togaram1, Tollip,
Tom1, Tomm20, Tomm22, Tomm34, Tomm40, Tomm40l, Tomm5, Tomm70a, Tonsl, Top1, Top1mt, Top2a, Topbp1, Topors, Tor1a, Tor1aip1, Tor1aip2, Tor1b, Tpd52l2, Tpgs2, Tpi1, Tpm3, Tpr, Tprkb, Tpsg1,
Tpst1, Tpx2, Tra2a, Tra2b, Traf2, Traf3, Traf4, Traf7, Traip, Trak1, Trak2, Tram1, Tram2, Trappc13, Trappc5, Trappc8, Treml2, Triap1, Trib3, Trim27, Trim28, Trim32, Trim37, Trim47, Trim59,
Trio, Triobp, Trip10, Trip13, Trip6, Trir, Trmt10a, Trmt10c, Trmt11, Trmt2a, Trmt5, Trmt6, Trmt61a, Trnt1, Troap, Trub1, Trub2, Tsc1, Tsc2, Tsc22d4, Tsen15, Tsen2, Tsen34, Tsfm, Tshz1,
Tshz3, Tsn, Tspan13, Tspan31, Tspan4, Tspan5, Tspan7, Tsr1, Tsr2, Ttk, Ttc1, Ttc21b, Ttc27, Ttc39b, Ttc4, Ttc9c, Ttf2, Ttll1, Ttll12, Ttll4, Ttll7, Ttyh2, Tuba1b, Tuba1c, Tuba3a,
Tuba4a, Tubb4b, Tubb5, Tubb6, Tube1, Tubg1, Tubgcp2, Tubgcp3, Tubgcp6, Tufm, Tulp3, Tulp4, Twf1, Txlna, Txn1, Txn2, Txndc11, Txndc12, Txndc15, Txnip, Txnl1, Txnl4a, Txnrd1, Tyms, Tyms-ps,
Tyro3, Tysnd1, Tyw5, U05342, U2af1, U2af2, U2surp, Uaca, Uap1, Uba2, Uba1, Uba3, Uba6, Ubac1, Ubac2, Ubap1, Ubap2, Ubap2l, Ubb, Ubc, Ube2a, Ube2c, Ube2d2a, Ube2d3, Ube2e3, Ube2f,
Ube2g2, Ube2i, Ube2j1, Ube2j2, Ube2k, Ube2l3, Ube2m, Ube2n, Ube2o, Ube2s, Ube2t, Ube2v1, Ube2v2, Ube2z, Ube3a, Ube3c, Ubiad1, Ubqln1, Ubqln4, Ubr7, Ubtd1, Ubtf, Ubxn8, Uchl3, Uchl5,
Uck1, Uck2, Ucp2, Ufd1, Ufm1, Ufsp2, Uggt1, Ugp2, Uhrf1, Umps, Unc119b, Unc45a, Unc5c, Ung, Upf3b, Upk1b, Uqcc1, Uqcc2, Uqcrb, Uqcrc1, Uqcrc2, Uqcrfs1, Uqcrq, Urb1, Urb2,
Urgcp, Urm1, Usf2, Usp1, Usp10, Usp13, Usp14, Usp15, Usp16, Usp20, Usp24, Usp31, Usp34, Usp36, Usp37, Usp39, Usp4, Usp46, Usp5, Usp54, Usp6nl, Usp7, Uspl1, Ust, Utp11,
Utp14a, Utp14b, Utp15, Utp18, Utp20, Utp23, Utp25, Utp3, Utp4, Utp6, Uvrag, Uxs1, Vamp3, Vapa, Vars1, Vat1, Vbp1, Vcan, Vcf1, Vcpkmt, Vdac1, Vdac2, Vdac3, Vegfa, Vegfb,
Vegfd, Virma, Vkorc1l1, Vldlr, Vma12, Vma21, Vma22, Vmn1r44, Vmp1, Vopp1, Vps16, Vps26a, Vps29, Vps35, Vps36, Vps37a, Vps37b, Vps4a, Blm, Vps50, Vps53, Vps8, Vrk1, Vrk2, Vta1, Vti1a,
Vti1b, Wapl, Wars1, Washc5, Wbp11, Wdfy1, Wdhd1, Wdr12, Wdr18, Wdr3, Wdr36, Wdr4, Wdr43, Wdr45b, Wdr46, Wdr5, Wdr54, Wdr55, Wdr6, Wdr62, Wdr7, Wdr70, Wdr73, Wdr74, Wdr75,
Wdr76, Wdr77, Wdr82, Wdr90, Wee1, Whr1, Wipf1, Wnt4, Wnt7b, Wrap53, Wrap73, Wrnip1, Wsb2, Wt1, Wtap, Wtip, Wwc1, Xkr5, Xpnpep1, Xpo1, Xpo4, Xpo5, Xpo6, Xpo7, Xpot,
Xpr1, Xrcc1, Xrcc2, Rad51, Xrcc3, Xrcc6, Xrn2, Xtbd1, Yae1d1, Yaf2, Yars1, Yars2, Ybx1, Ybx3, Ydjc, Yeats4, Yif1b, Yipf5, Yju2, Ylpm1, Yrdc, Ythdf1, Ythdf2, Ywhab, Ywhae, Ywhag,
Ywhah, Ywhaq, Ywhaz, Yy1, Zbed4, Zbtb17, Zbtb18, Zbtb2, Zbtb20, Zbtb22, Zbtb35, Zbtb40, Zbtb7b, Zbtb8b, Zc3h14, Zc3h15, Zc3h18, Zc3h7b, Zc3h8, Zc3hav1, Zc3hc1, Zcchc10, Zcchc17, Zcchc2, Zcchc24,
Zcchc3, Zcchc8, Zcchc9, Zcrb1, Zdhhc13, Zdhhc14, Zdhhc21, Zdhhc3, Zdhhc5, Zdhhc6, Zdhhc7, Zdhhc8, Zeb1os1, Zfand2a, Zfp106, Zfp120, Zfp142, Zfp143, Zfp148, Zfp239, Zfp277, Zfp280c, Zfp335, Zfp35, Zfp367,
Zfp36l2, Zfp395, Zfp410, Zfp414, Zfp560, Zfp598, Zfp617, Zfp639, Zfp64, Zfp692, Zfp703, Zfp706, Zfp770, Zfp771, Zfp865, Zfp91, Zfp930, Zfp946, Zfp948, Zfp961, Zfr, Zfyve9, Zglp1, Zic1, Zik1,
Zmat2, Zmat5, Zmiz1, Zmpste24, Zmym1, Zmynd19, Zng1, Znhit1, Znhit3, Znhit6, Znrd2, Znrf2, Zpr1, Zrsr2, Zscan10, Zscan22, Zswim1, Zw10, Zwilch, Zwint, Zyx, Zzz3

Gene set: sirolimus mus musculus gpl1261 gse5332 chdir
Study: GSE5332
